Organism: Homo sapiens
Source: Harmonizome dataset Carcinogenome Chemical Perturbation Carcinogenicity Signatures
Set type: small molecule perturbation
Association: gene-small molecule perturbation associations by differential expression of gene following small molecule perturbation
Measurement: gene expression by L1000 assay

Increased expression (28):
- BZW2 (basic leucine zipper and W2 domains 2)
- ABCC5 (ATP binding cassette subfamily C member 5)
- CLPX (caseinolytic mitochondrial matrix peptidase chaperone subunit X)
- STAP2 (signal transducing adaptor family member 2)
- GPER1 (G protein-coupled estrogen receptor 1)
- CHMP6 (charged multivesicular body protein 6)
- SLC27A3 (solute carrier family 27 member 3)
- HOXA10 (homeobox A10)
- SNAP25 (synaptosome associated protein 25)
- VGLL4 (vestigial like family member 4)
- MYBL2 (MYB proto-oncogene like 2)
- IKBKE (inhibitor of nuclear factor kappa B kinase subunit epsilon)
- SLC35A3 (solute carrier family 35 member A3)
- FZD7 (frizzled class receptor 7)
- DENND2D (DENN domain containing 2D)
- NOL3 (nucleolar protein 3)
- POLE2 (DNA polymerase epsilon 2, accessory subunit)
- CCNF (cyclin F)
- ZNF589 (zinc finger protein 589)
- TIAM1 (TIAM Rac1 associated GEF 1)
- LCN2 (lipocalin 2)
- CYCS (cytochrome c, somatic)
- CCNB1IP1 (cyclin B1 interacting protein 1)
- ZNF91 (zinc finger protein 91)
- RPS6KA1 (ribosomal protein S6 kinase A1)
- HOXA10-HOXA9 (HOXA10-HOXA9 readthrough)
- GSTT1 (glutathione S-transferase theta 1)
- KCNS1 (potassium voltage-gated channel modifier subfamily S member 1)

Decreased expression (41):
- LDHD (lactate dehydrogenase D)
- ZMIZ1 (zinc finger MIZ-type containing 1)
- CNDP2 (carnosine dipeptidase 2)
- IARS2 (isoleucyl-tRNA synthetase 2, mitochondrial)
- DNM1L (dynamin 1L)
- LAP3 (leucine aminopeptidase 3)
- DNTTIP2 (deoxynucleotidyltransferase terminal interacting protein 2)
- FASTKD5 (FASTK mitochondrial RNA regulator 5)
- PSMG1 (proteasome assembly chaperone 1)
- VAT1 (vesicle amine transport 1)
- HSD17B11 (hydroxysteroid 17-beta dehydrogenase 11)
- HAT1 (histone acetyltransferase 1)
- POLR2I (RNA polymerase II subunit I)
- ABL1 (ABL proto-oncogene 1, non-receptor tyrosine kinase)
- GDF15 (growth differentiation factor 15)
- TRIB3 (tribbles pseudokinase 3)
- CASP7 (caspase 7)
- TARBP1 (tRNA guanosine 2 -O-methyltransferase TARBP1)
- SLC35F2 (solute carrier family 35 member F2)
- MAPK13 (mitogen-activated protein kinase 13)
- SNX11 (sorting nexin 11)
- MTA1 (metastasis associated 1)
- MAP4K4 (mitogen-activated protein kinase kinase kinase kinase 4)
- ST6GALNAC2 (ST6 N-acetylgalactosaminide alpha-2,6-sialyltransferase 2)
- SEM1 (SEM1 26S proteasome subunit)
- HLA-DMA (major histocompatibility complex, class II, DM alpha)
- TBCB (tubulin folding cofactor B)
- CEBPG (CCAAT enhancer binding protein gamma)
- XPO7 (exportin 7)
- CCP110 (centriolar coiled-coil protein 110)
- CAPNS1 (calpain small subunit 1)
- TMEM147 (transmembrane protein 147)
- TM9SF3 (transmembrane 9 superfamily member 3)
- LIN37 (lin-37 DREAM MuvB core complex component)
- EGF (epidermal growth factor)
- PSMB1 (proteasome 20S subunit beta 1)
- KIAA0232 (KIAA0232)
- MRPL18 (mitochondrial ribosomal protein L18)
- PDCD5 (programmed cell death 5)
- FKBP4 (FKBP prolyl isomerase 4)
- UFD1 (ubiquitin recognition factor in ER associated degradation 1)

Gene set: CRCGN012_HEPG2_24H:M09
chloroform 9.95 um perturbation at 24 h in HEPG2 (Carcinogenome)
